CPC006 HCC515 24H-chr 2797-80.0
Homo sapiens, Enrichr library LINCS L1000 Chem Pert

Set type: genes differentially expressed after treatment with a drug or compound
Resource: https://clue.io/

Up-regulated or higher (99):
- ACTG1 (actin gamma 1)
- ADCYAP1 (adenylate cyclase activating polypeptide 1)
- AMT (aminomethyltransferase)
- AMZ2 (archaelysin family metallopeptidase 2)
- ANGPT2 (angiopoietin 2)
- ANP32A (acidic nuclear phosphoprotein 32 family member A)
- ANP32E (acidic nuclear phosphoprotein 32 family member E)
- APBB2 (amyloid beta precursor protein binding family B member 2)
- ARHGAP28 (Rho GTPase activating protein 28)
- ARHGEF3 (Rho guanine nucleotide exchange factor 3)
- ASB4 (ankyrin repeat and SOCS box containing 4)
- ASCC1 (activating signal cointegrator 1 complex subunit 1)
- ASRGL1 (asparaginase and isoaspartyl peptidase 1)
- ATP6AP2 (ATPase H+ transporting accessory protein 2)
- ATP6V0E1 (ATPase H+ transporting V0 subunit e1)
- BCR (BCR activator of RhoGEF and GTPase)
- BTBD2 (BTB domain containing 2)
- BTF3P11 (basic transcription factor 3 pseudogene 11)
- C11ORF48
- C2CD5 (C2 calcium dependent domain containing 5)
- C6orf120 (chromosome 6 open reading frame 120)
- CACNG5 (calcium voltage-gated channel auxiliary subunit gamma 5)
- CAPZA2 (capping actin protein of muscle Z-line subunit alpha 2)
- CCDC25 (coiled-coil domain containing 25)
- CCL25 (C-C motif chemokine ligand 25)
- CCR3 (C-C motif chemokine receptor 3)
- CCR9 (C-C motif chemokine receptor 9)
- CD244 (CD244 molecule)
- CD99 (CD99 molecule (Xg blood group))
- CDH15 (cadherin 15)
- CDH3 (cadherin 3)
- CDHR1 (cadherin related family member 1)
- CDKN3 (cyclin dependent kinase inhibitor 3)
- CERS4 (ceramide synthase 4)
- CFH (complement factor H)
- CHIT1 (chitinase 1)
- COL1A1 (collagen type I alpha 1 chain)
- CRKL (CRK like proto-oncogene, adaptor protein)
- CT62 (cancer/testis associated 62)
- CYP2W1 (cytochrome P450 family 2 subfamily W member 1)
- DCAF10 (DDB1 and CUL4 associated factor 10)
- DCTD (dCMP deaminase)
- DGAT1 (diacylglycerol O-acyltransferase 1)
- DNTTIP2 (deoxynucleotidyltransferase terminal interacting protein 2)
- DPM2 (dolichyl-phosphate mannosyltransferase subunit 2, regulatory)
- DST (dystonin)
- DUSP3 (dual specificity phosphatase 3)
- DUX1 (double homeobox 1)
- EDEM3 (ER degradation enhancing alpha-mannosidase like protein 3)
- EEF1D (eukaryotic translation elongation factor 1 delta)
- EIF4B (eukaryotic translation initiation factor 4B)
- EIF5B (eukaryotic translation initiation factor 5B)
- ELAVL1 (ELAV like RNA binding protein 1)
- EPOR (erythropoietin receptor)
- ERLIN1 (ER lipid raft associated 1)
- EZH1 (enhancer of zeste 1 polycomb repressive complex 2 subunit)
- FBXL12 (F-box and leucine rich repeat protein 12)
- FERRY3 (FERRY endosomal RAB5 effector complex subunit 3)
- FOXRED2 (FAD dependent oxidoreductase domain containing 2)
- FTSJ1 (FtsJ RNA 2'-O-methyltransferase 1)
- G3BP1 (G3BP stress granule assembly factor 1)
- GFI1 (growth factor independent 1 transcriptional repressor)
- GPSM3 (G protein signaling modulator 3)
- HLF (HLF transcription factor, PAR bZIP family member)
- HMX1 (H6 family homeobox 1)
- HNRNPH2 (heterogeneous nuclear ribonucleoprotein H2)
- HS2ST1 (heparan sulfate 2-O-sulfotransferase 1)
- HSD17B11 (hydroxysteroid 17-beta dehydrogenase 11)
- INVS (inversin)
- ITPR2 (inositol 1,4,5-trisphosphate receptor type 2)
- JPT2 (Jupiter microtubule associated homolog 2)
- JUN (Jun proto-oncogene, AP-1 transcription factor subunit)
- LGI1 (leucine rich glioma inactivated 1)
- MAB21L2 (mab-21 like 2)
- MAIP1 (matrix AAA peptidase interacting protein 1)
- MEIS3P1 (Meis homeobox 3 pseudogene 1)
- MNAT1 (MNAT1 component of CDK activating kinase)
- MVB12B (multivesicular body subunit 12B)
- NBR1 (NBR1 autophagy cargo receptor)
- NCR3 (natural cytotoxicity triggering receptor 3)
- NXT1 (nuclear transport factor 2 like export factor 1)
- OTULINL (OTU deubiquitinase with linear linkage specificity like)
- PAX8 (paired box 8)
- PCK2 (phosphoenolpyruvate carboxykinase 2, mitochondrial)
- PHKB (phosphorylase kinase regulatory subunit beta)
- PKP3 (plakophilin 3)
- POLE2 (DNA polymerase epsilon 2, accessory subunit)
- PRKAG2 (protein kinase AMP-activated non-catalytic subunit gamma 2)
- PTK2B (protein tyrosine kinase 2 beta)
- RNF34 (ring finger protein 34)
- STK10 (serine/threonine kinase 10)
- STX1A (syntaxin 1A)
- SYK (spleen associated tyrosine kinase)
- SYNGR3 (synaptogyrin 3)
- TRIM13 (tripartite motif containing 13)
- UBQLN2 (ubiquilin 2)
- VWA7 (von Willebrand factor A domain containing 7)
- ZNF287 (zinc finger protein 287)
- ZSCAN32 (zinc finger and SCAN domain containing 32)

Down-regulated or lower (178):
SMYD3, KIFBP, ALAD, NRIP3, IKBKE, COL4A6, AKTIP, DNAH6, DEK, ANKRD2, PHC1, AGK, PPWD1, CLTC, ATP5MG, ZNHIT2, BACH1, BRAP, ULK2, JMJD6, ZSCAN18, CRYBB1, TFAP2A, REEP4, CDKL3,
DUSP3, IARS2, CALU, CRISP3, CDKN2D, ABCF3, PMAIP1, ATP8B4, CDC42BPA, RNF128, SATB1, NAV2, CHRNA4, GMIP, MACF1, CPNE6, XBP1, DDOST, IGFBP1, AMBRA1, GUCY1A2, ACTR5, IDH3G, EIF4EBP1, TRAM2,
COCH, CDC42EP3, ZNF783, PTPRC, PDIA6, KCNJ12, C7, ALOX12B, BZW1, ZNF79, DEGS1, DYNC1H1, CNOT4, BCAR3, CRK, CES3, ADAMTS7, EIF5A, SHC1, AKR1C1, ZNHIT6, DNPH1, SACK1E, DFFB, LAMA3,
AKT1, H2AC6, CD164, DBI, ASNS, NENF, CASP10, RETREG2, STAT5B, CLEC1B, IFRD1, DDAH1, BCL2, CD58, ACTB, ALDOA, IFFO1, TRAPPC6A, DSP, PGAP4, TIMM10B, FLJ11292, CLEC7A, PXN, HPCA,
CD36, DCAKD, BMAL1, EPS8L2, BTF3, RPA1, AMD1, AOAH, GABBR1, SYNRG, CTDP1, ARF6, ADCK2, ANAPC5, IVD, ADAM3A, CPA2, AMH, ARL1, RPL39L, HPGDS, UBE3C, LINC01565, API5, TIMM17B,
PRR16, CACNG1, LDAH, HMGCS1, ALPL, ARHGAP33, MBTPS1, ANK1, TGFB1, IGF1R, ADGRA2, DNAJC9, TGFBR2, ZWILCH, PTK2, CYP2C9, KNOP1, ALOX5, FOLH1, MPP3, HLA-DMA, B3GNT3, DUSP7, HFE, ANKRD46,
GAS7, NFX1, GPM6A, BCL6, ANKRD12, ABHD5, COX5B, EED, H2AC4, CASK, NR4A3, POP4, OXCT1, FXYD3, PSMG1, ALOX12, IGFBP2, GYG2, ADGRE3, SMC4, ETHE1, SPAG7, RREB1, ATP6V0A1, AURKA,
APPBP2, CDC16, GPX7
